# LJP007 HA1E 24H-AT7867-0.37

Organism: Homo sapiens
Source: Enrichr library LINCS L1000 Chem Pert
Set type: genes differentially expressed after treatment with a drug or compound
Resource: https://clue.io/

Up-regulated or higher (39):
AKR1C3, ASPN, AZU1, BTBD3, CAMK2N1, COL15A1, COL6A3, DNAJC12, DNM1, E2F2, EEF1A2, GAGE3, GNB5, GNG11, H1-2, HOXA5, ID1, IFIT1, IGFBP6, KRT19, LTBP3, METRN, MYOF, NR4A2, NT5E,
PBX1, PCP4, PFKM, PMP22, PSD3, RGS2, S100A4, SLC2A10, SPRED2, SPRY1, SRGN, TRIM2, TSPAN1, XIST

Down-regulated or lower (77):
- TRAF1 (TNF receptor associated factor 1)
- GPRC5B (G protein-coupled receptor class C group 5 member B)
- F13A1 (coagulation factor XIII A chain)
- KRT14 (keratin 14)
- JMJD6 (jumonji domain containing 6, arginine demethylase and lysine hydroxylase)
- STK38L (serine/threonine kinase 38 like)
- RCAN1 (regulator of calcineurin 1)
- NEDD9 (neural precursor cell expressed, developmentally down-regulated 9)
- MARCKS (myristoylated alanine rich protein kinase C substrate)
- DHCR7 (7-dehydrocholesterol reductase)
- CYP1A1 (cytochrome P450 family 1 subfamily A member 1)
- FABP7 (fatty acid binding protein 7)
- KRT5 (keratin 5)
- IGKV1-5 (immunoglobulin kappa variable 1-5)
- C6orf62 (chromosome 6 open reading frame 62)
- FDFT1 (farnesyl-diphosphate farnesyltransferase 1)
- AUTS2 (activator of transcription and developmental regulator AUTS2)
- GLUL (glutamate-ammonia ligase)
- NIBAN1 (niban apoptosis regulator 1)
- CYP51A1 (cytochrome P450 family 51 subfamily A member 1)
- AK4 (adenylate kinase 4)
- GGH (gamma-glutamyl hydrolase)
- BPHL (biphenyl hydrolase like)
- OXSR1 (oxidative stress responsive kinase 1)
- MSMO1 (methylsterol monooxygenase 1)
- RPS4Y1 (ribosomal protein S4 Y-linked 1)
- SQLE (squalene epoxidase)
- HMGCS1 (3-hydroxy-3-methylglutaryl-CoA synthase 1)
- KRT16 (keratin 16)
- HMGCS2 (3-hydroxy-3-methylglutaryl-CoA synthase 2)
- PIP (prolactin induced protein)
- EGF (epidermal growth factor)
- FABP5 (fatty acid binding protein 5)
- ACTN1 (actinin alpha 1)
- MYL9 (myosin light chain 9)
- SPRR1A (small proline rich protein 1A)
- EIF1AY (eukaryotic translation initiation factor 1A Y-linked)
- SLC39A14 (solute carrier family 39 member 14)
- TNFAIP3 (TNF alpha induced protein 3)
- IL32 (interleukin 32)
- DRC9 (dynein regulatory complex subunit 9)
- NFIB (nuclear factor I B)
- AQP3 (aquaporin 3 (Gill blood group))
- FERMT2 (FERM domain containing kindlin 2)
- GATM (glycine amidinotransferase)
- SERPINE1 (serpin family E member 1)
- UAP1 (UDP-N-acetylglucosamine pyrophosphorylase 1)
- CBR3 (carbonyl reductase 3)
- EIF5 (eukaryotic translation initiation factor 5)
- THBS1 (thrombospondin 1)
- VDAC1 (voltage dependent anion channel 1)
- EHF (ETS homologous factor)
- LPIN1 (lipin 1)
- GBP1 (guanylate binding protein 1)
- S100A2 (S100 calcium binding protein A2)
- ICAM1 (intercellular adhesion molecule 1)
- KRT6A (keratin 6A)
- TNFAIP2 (TNF alpha induced protein 2)
- ALCAM (activated leukocyte cell adhesion molecule)
- IGFBP3 (insulin like growth factor binding protein 3)
- SPRR1B (small proline rich protein 1B)
- EDN1 (endothelin 1)
- DAXX (death domain associated protein)
- DDX3Y (DEAD-box helicase 3 Y-linked)
- CEACAM5 (CEA cell adhesion molecule 5)
- TUBB2A (tubulin beta 2A class IIa)
- ACKR3 (atypical chemokine receptor 3)
- RHOB (ras homolog family member B)
- MXRA7 (matrix remodeling associated 7)
- BCAT1 (branched chain amino acid transaminase 1)
- DLK1 (delta like non-canonical Notch ligand 1)
- GPM6B (glycoprotein M6B)
- TPM1 (tropomyosin 1)
- INSIG1 (insulin induced gene 1)
- CXCL13 (C-X-C motif chemokine ligand 13)
- NFKBIA (NFKB inhibitor alpha)
- CXCL10 (C-X-C motif chemokine ligand 10)
